Organism: Homo sapiens
Source: Enrichr library Proteomics Drug Atlas 2023
Set type: proteins whose abundance changes after treatment with a compound
Resource: https://www.nature.com/articles/s41587-022-01539-0

Up-regulated or higher (146):
- PIEZO2 (piezo type mechanosensitive ion channel component 2)
- CERK (ceramide kinase)
- RUFY3 (RUN and FYVE domain containing 3)
- IMMP2L (inner mitochondrial membrane peptidase subunit 2)
- CCDC91 (coiled-coil domain containing 91)
- BOK (BCL2 family apoptosis regulator BOK)
- STARD7 (StAR related lipid transfer domain containing 7)
- RNF111 (ring finger protein 111)
- GNG5 (G protein subunit gamma 5)
- SERPINC1 (serpin family C member 1)
- NOLC1 (nucleolar and coiled-body phosphoprotein 1)
- PLEKHG6 (pleckstrin homology and RhoGEF domain containing G6)
- GINS4 (GINS complex subunit 4)
- TSPAN3 (tetraspanin 3)
- MAGEA12 (MAGE family member A12)
- MRPL19 (mitochondrial ribosomal protein L19)
- MRPL41 (mitochondrial ribosomal protein L41)
- CPN1 (carboxypeptidase N subunit 1)
- TMEM98 (transmembrane protein 98)
- ZNF184 (zinc finger protein 184)
- SDC1 (syndecan 1)
- CSNK1G1 (casein kinase 1 gamma 1)
- LMCD1 (LIM and cysteine rich domains 1)
- SLC35A4 (solute carrier family 35 member A4)
- GAS6 (growth arrest specific 6)
- NBPF20 (NBPF member 20)
- SQLE (squalene epoxidase)
- MMADHC (metabolism of cobalamin associated D)
- ABHD17B (abhydrolase domain containing 17B, depalmitoylase)
- MBIP (MAP3K12 binding inhibitory protein 1)
- PLEKHH3 (pleckstrin homology, MyTH4 and FERM domain containing H3)
- FTL (ferritin light chain)
- SLC7A2 (solute carrier family 7 member 2)
- NUP62 (nucleoporin 62)
- ALKBH7 (alkB homolog 7, RNA demethylase)
- FADS3 (fatty acid desaturase 3)
- NPDC1 (neural proliferation, differentiation and control 1)
- CREBZF (CREB/ATF bZIP transcription factor)
- GALNT18 (polypeptide N-acetylgalactosaminyltransferase 18)
- CYBA (cytochrome b-245 alpha chain)
- ELOB (elongin B)
- ARL15 (ARF like GTPase 15)
- FGFRL1 (fibroblast growth factor receptor like 1)
- GCSH (glycine cleavage system protein H)
- SELENOI (selenoprotein I)
- EPHB4 (EPH receptor B4)
- ABHD17A (abhydrolase domain containing 17A, depalmitoylase)
- MISP (mitotic spindle positioning)
- IER3IP1 (immediate early response 3 interacting protein 1)
- TNFRSF10B (TNF receptor superfamily member 10b)
- RAET1G (retinoic acid early transcript 1G)
- ZNF484 (zinc finger protein 484)
- KRAS (KRas proto-oncogene, GTPase)
- RHOB (ras homolog family member B)
- BMPR1A (bone morphogenetic protein receptor type 1A)
- TLL2 (tolloid like 2)
- ELOC (elongin C)
- PRIMPOL (primase and DNA directed polymerase)
- SPRED2 (sprouty related EVH1 domain containing 2)
- CSNK1G3 (casein kinase 1 gamma 3)
- SYT1 (synaptotagmin 1)
- TRIM23 (tripartite motif containing 23)
- ABHD2 (abhydrolase domain containing 2, acylglycerol lipase)
- CBLC (Cbl proto-oncogene C)
- DGCR2 (DiGeorge syndrome critical region gene 2)
- BRK1 (BRICK1 subunit of SCAR/WAVE actin nucleating complex)
- PPCDC (phosphopantothenoylcysteine decarboxylase)
- KMT2E (lysine methyltransferase 2E (inactive))
- AJUBA (ajuba LIM protein)
- KCTD20 (potassium channel tetramerization domain containing 20)
- SMIM12 (small integral membrane protein 12)
- GLRX2 (glutaredoxin 2)
- PHLDB3 (pleckstrin homology like domain family B member 3)
- EPHB3 (EPH receptor B3)
- DOLK (dolichol kinase)
- DAG1 (dystroglycan 1)
- TXN2 (thioredoxin 2)
- GABPB2 (GA binding protein transcription factor subunit beta 2)
- OSGIN2 (oxidative stress induced growth inhibitor family member 2)
- ZFHX4 (zinc finger homeobox 4)
- GPRIN1 (G protein regulated inducer of neurite outgrowth 1)
- ABHD17C (abhydrolase domain containing 17C, depalmitoylase)
- RPL34 (ribosomal protein L34)
- AP1AR (adaptor related protein complex 1 associated regulatory protein)
- JOSD1 (Josephin domain containing 1)
- ALDH3B1 (aldehyde dehydrogenase 3 family member B1)
- RIN3 (Ras and Rab interactor 3)
- TAF1D (TATA-box binding protein associated factor, RNA polymerase I subunit D)
- ZNF101 (zinc finger protein 101)
- PRELID3B (PRELI domain containing 3B)
- FBXO44 (F-box protein 44)
- MRPL57 (mitochondrial ribosomal protein L57)
- CD59 (CD59 molecule (CD59 blood group))
- COX7A2L (cytochrome c oxidase subunit 7A2 like)
- PIP (prolactin induced protein)
- RNF115 (ring finger protein 115)
- SLC38A2 (solute carrier family 38 member 2)
- TMEM51 (transmembrane protein 51)
- PCDH1 (protocadherin 1)
- USP27X (ubiquitin specific peptidase 27 X-linked)
- ZNF76 (zinc finger protein 76)
- SOX12 (SRY-box transcription factor 12)
- MSLN (mesothelin)
- MPP1 (MAGUK p55 scaffold protein 1)
- SAV1 (salvador family WW domain containing protein 1)
- FAM219A (family with sequence similarity 219 member A)
- ABHD4 (abhydrolase domain containing 4, N-acyl phospholipase B)
- S100A6 (S100 calcium binding protein A6)
- DESI2 (desumoylating isopeptidase 2)
- SEMA3A (semaphorin 3A)
- SH2D5 (SH2 domain containing 5)
- ZNF587B (zinc finger protein 587B)
- SLC35A1 (solute carrier family 35 member A1)
- CTDSP1 (CTD small phosphatase 1)
- MAP3K20 (mitogen-activated protein kinase kinase kinase 20)
- DOCK3 (dedicator of cytokinesis 3)
- GATD1 (glutamine amidotransferase class 1 domain containing 1)
- DXO (decapping exoribonuclease)
- DGKD (diacylglycerol kinase delta)
- GNA12 (G protein subunit alpha 12)
- NDUFS6 (NADH:ubiquinone oxidoreductase subunit S6)
- TOB1 (transducer of ERBB2, 1)
- PLPP3 (phospholipid phosphatase 3)
- FEZ2 (fasciculation and elongation protein zeta 2)
- MED12L (mediator complex subunit 12L)
- FN1 (fibronectin 1)
- BMERB1 (bMERB domain containing 1)
- F3 (coagulation factor III, tissue factor)
- SKIL (SKI like proto-oncogene)
- COL17A1 (collagen type XVII alpha 1 chain)
- STMN3 (stathmin 3)
- POLE4 (DNA polymerase epsilon 4, accessory subunit)
- TIMM10B (translocase of inner mitochondrial membrane 10B)
- DNAH12 (dynein axonemal heavy chain 12)
- MICOS10 (mitochondrial contact site and cristae organizing system subunit 10)
- BCL2L12 (BCL2 like 12)
- SORBS3 (sorbin and SH3 domain containing 3)
- METTL22 (methyltransferase 22, Kin17 lysine)
- NUCKS1 (nuclear casein kinase and cyclin dependent kinase substrate 1)
- MRPS18C (mitochondrial ribosomal protein S18C)
- RHOBTB3 (Rho related BTB domain containing 3)
- TOMM5 (translocase of outer mitochondrial membrane 5)
- MRAS (muscle RAS oncogene homolog)
- TRAIP (TRAF interacting protein)
- ZNF431 (zinc finger protein 431)
- AXL (AXL receptor tyrosine kinase)

Down-regulated or lower (143):
STOM, CRYBG2, MT1F, SYTL2, YEATS4, SPATA13, PXN, ZNF445, GJB3, ARSK, HNRNPA1, AGTPBP1, NPEPL1, TNS2, SLC9A7, DES, PRR3, PKN3, PHF1, E2F7, GSTO1, FRS2, JUN, C1QTNF3, TNS4,
RPE, ADPRH, FCHSD2, SAYSD1, TMEM179B, NME2, DOHH, MSMO1, FAM135A, PEX19, RPLP1, OPA3, PAK6, NHEJ1, SLC19A2, DHRS2, ERBIN, NRIP1, PEX7, PKP4, FZD6, DPYSL2, CHST7, ANKRD36C, CCDC57,
HYKK, USP12, ZNF689, EGR1, WWP2, SYT17, IER2, MATR3, CASTOR2, PTPRB, BHLHA15, GPATCH2L, FARP2, ACTN4, TIMM17B, CROCC2, FAM222B, DHRS3, SLC41A3, PPP1R2B, TWSG1, SASH1, TCP11L1, GPR180, SOX9,
PREX1, PAQR7, SLC20A1, TRIM29, NUDT18, TMEM231, ZDHHC6, CHST12, GTPBP2, VAMP8, FAT4, TTLL4, DBI, DNAH2, SHB, CDKN1B, CELSR2, BPGM, DUSP4, RUNDC1, GATC, KDELR1, ANKEF1, RAB27A, AFAP1L1,
SIDT2, SEMA3B, TMTC2, JARID2, NIPA1, YAP1, CALM2, LRRK2, ZFP36L1, MR1, SIL1, FKTN, ZNF692, TTPAL, ENO1, GCH1, ADAP2, SMAD3, SLC6A6, TMEM200A, TMUB1, PXMP4, PDP2, CCDC112, CFAP58,
CACNB3, ZNF428, PER1, VMA21, KHK, ZNF594, FUNDC1, MFHAS1, GAPDH, PGAM4, CLTA, WASHC3, LTBP3, MCFD2, DUSP5, BDH2, PLIN2, HSH2D

Gene list: HA130
